# EXOSC8

Organism: Homo sapiens
Source: Harmonizome dataset CM4AI KOLF21J CRISPRi Gene Perturbation Atlas
Set type: gene perturbation
Association: gene-gene perturbation associations by differential expression of gene A following perturbation of gene B
Measurement: gene expression by RNA-seq

exosome component 8. This gene encodes a 3'-5' exoribonuclease that specifically interacts with mRNAs containing AU-rich elements. The encoded protein is part of the exosome complex that is important for the degradation of numerous RNA species. A pseudogene of this gene is found on chromosome 6. [provided by RefSeq, Mar 2009] (NCBI Entrez Gene Database, 11340)

Increased expression (281):
SYCP2, PCDHB2, TNNI1, DGAT2L6, HES3, DPEP1, SYNPO2L, ERN2, TBX15, SGPP2, VSTM2A, GJB5, GJB1, TSGA13, MAGEA4, BTC, P2RY8, HLX, HRH1, CD6, CFAP74, INHBA, NAPSA, NOTO, FGF22,
CARD16, OR52H1, SLC46A2, LRRC55, TNC, SCNN1G, ARRDC2, OXCT2, PRSS36, SPDYE11, CDKN1A, NPIPA5, TREML2, PTK6, IL2RA, CLEC14A, SPHK1, IKZF1, FSCN3, TDRD6, PTGER2, ARHGAP11A, SIRT4, KCNMB1, REN,
SLC9C2, ASMT, UBE2U, NRROS, RAPSN, CA2, ABCG5, TNFRSF9, ITIH6, IL12RB1, TMEM276-ZFTRAF1, PHF24, RIPOR1, FAM13C, ZAR1, CAPN3, SPI1, HTRA3, RHCE, FOXN4, SLC2A5, SLC2A7, GIPR, HTD2, TMEM271,
H2BC21, H4C15, SMIM45, SMIM31, SPDYE10, NFILZ, H2BC13, TERB1, TAFA3, RTL5, CCDC163, CFAP119, LRATD1, APOBEC3A, ACSL1, ASB9, HBQ1, HAPLN1, GGACT, STYK1, FAM178B, IDO2, CALCA, GAPDHS, ITK,
APC2, PCDHB12, PTPRN, RNF113B, MC1R, CFAP43, TMEM260, LY6K, ABO, DYNAP, LTA, BEST1, ARMC12, VCX3B, PPM1M, SPDYE17, CCDC121, C1QTNF7, DDX60L, HIC1, HSPB9, HOGA1, JAKMIP1, TBC1D10A, WFDC8,
CALHM1, C16orf78, SH2D4B, DRD3, MUC13, RUMY3, TEKT3, KLK14, DCLK3, CRYBB3, EFCAB9, CMTM5, TBPL2, STAB2, TTBK1, EBF2, GNA15, KCNK4, KCNK9, ARHGAP20, VILL, CLIC2, SMKR1, SFRP5, TBX1,
EFCC1, GPR149, SERPINB8, KCNA3, ESPNL, ARHGAP40, WNT4, PATL2, ZNF835, CCDC175, UPK1A, RAD9B, MYLK4, CFAP126, TCAP, MAP6, RIPPLY2, CHST2, TF, AMN, ANKRD53, FCRLB, SPHKAP, VWF, PNLIP,
OTOP1, F13B, CFB, SLC10A6, SIAE, NKPD1, TMEM213, MMP19, ANGPTL4, MSANTD1, ZPLD1, NRGN, CHP2, SAP25, SLCO1C1, KLHL26, CACNG3, DCST1, TP53INP2, PANO1, BTBD19, ST8SIA4, CYP4B1, TPH1, MEIG1,
PFKFB1, MAFA, NFE2, CD34, MAGEA12, OR14A16, KCNJ10, DEFB134, CYP4Z1, SHOX, IER5L, NAT16, POU3F4, PRR15L, CBFA2T3, FOSB, F12, CHD9NB, DOCK8, LY6G5C, CAGE1, SLC43A2, H4C8, DENND10, IARS1,
GPX1, LRRC1, ITGB1BP1, SLCO2B1, TNFRSF25, TM2D2, CLGN, KLF16, DNAJC2, DAAM2, RANGAP1, ASXL2, ZNF682, NAP1L4, NMNAT1, MRPL36, ACAD11, LAMTOR1, PIP4P2, LAMB2, SRRT, SMARCAD1, GCFC2, CMC2, TSLIG3B,
BID, RGMA, RRAS2, GNG11, ECE2, ZNF699, ARC, DUSP18, CDH7, MOGAT1, F8, BCAN, SCML1, PPTC7, STX2, OGT, STX6, MRPL57, FRRS1, PPM1D, ORC1, ZC3H14, ATF3, PRADC1, PTPN13,
OXA1L, HAUS5, L3MBTL1, CASP3, MX2, SLC6A8

Decreased expression (114):
PIGH, CHRDL1, SEMA3D, EMSY, SGCZ, PLEKHG1, ZNF628, ZNF615, ENPP4, METTL24, AGBL1, RAB3IL1, DGAT2, CDH9, IFI16, NPR1, SERPINE3, MYO1H, ZNF266, ZSCAN22, TRPV4, NKD2, NOXRED1, CLEC2L, NAGS,
B3GNT9, NME8, ATOH1, TFPI, KCNG2, NEURL2, ANAPC2, LDB3, WIF1, MYORG, GLIPR1, PLPPR2, PLAC8L1, GARIN2, H3C11, DAW1, ADGRD2, NR1I2, SFSWAP, HPD, AFAP1L1, FBXW12, C1QL2, NPFF, ABCB1,
PMP22, ITGA8, SMG5, LNPK, ADSS1, GDAP1L1, PWP2, CD82, FAM149A, FBXO44, EFCAB10, TSPAN15, NAPG, ANKRD45, PAPPA2, IRAK3, HLA-DOA, PGAP1, PPP1R2, ATRX, SMARCD2, CHDH, C10orf88, FAM107B, C14orf39,
ZNF619, CFTR, SREBF2, TRMT13, HSD11B1L, SLC13A4, SRXN1, RTN1, RAB28, PGGT1B, ELOA, H3C7, INPP5K, C10orf143, EZR, R3HCC1L, WASF2, NLN, TTC33, SMCHD1, PHYKPL, M1AP, BEND6, PIK3R5, GRID2IP,
ERCC5, ZBTB8B, ZFPM2, NOMO3, AAMP, DNAH14, COQ3, IFNGR2, SLC30A5, EPB41L2, CKMT1B, LGALS1, ACAA1, MRPS34
